Organism: Homo sapiens
Source: Enrichr library LINCS L1000 Chem Pert
Set type: genes differentially expressed after treatment with a drug or compound
Resource: https://clue.io/

Up-regulated or higher (38):
ABCE1, ABL1, AIPL1, AKAP13, AKIRIN2-AS1, AKT1, API5, ARHGEF3, BAX, CCDC22, CCNA2, CDKN2D, CHRDL1, CHRNA4, CIZ1, CLCN7, CLEC4A, CLTA, COIL, CRISP1, EP400, GGCX, GHR, GMNN, GNB5,
GPER1, HSPA1L, IDH2, ITGB5, KARS1, LMF2, NAXD, NOTCH1, NQO2, PKP3, PTPRC, TP53, TPI1

Down-regulated or lower (59):
ABCD1, ACTB, ADAM5, ADGRE3, ADGRE5, ADRB2, ADSS2, AMBRA1, AMD1, ANO10, ARL1, ASTN1, BCAR3, BCL6, BHMT2, C8A, CALR, CCDC33, CD163, CD320, CDC25A, CEP164, CES3, CHD9, CIAO3,
CLSTN1, CLTCL1, CNOT4, DCAKD, DDOST, DDX5, DUSP3, E2F4, EED, EIF4EBP1, ETV7, FOLH1, FTCD, GABRG2, GDF2, GRK3, GUCY1A2, H2AC4, H2AC6, IL1B, ITGB3BP, KIFBP, LAGE3, LSM14A, LSR,
MYL9, PIP4K2B, RECK, RNF128, RRP8, SATB1, SNCA, TGFBR2, ZNF862

Gene set: CPC014 VCAP 24H-hy-11066-10.0
